LYAR (DataSet_03_153)
Homo sapiens, KnockTF

Method: differential expression after knockdown or knockout of a transcription factor or cofactor; direction is not given

Most changed genes, in the source's order (500):
ULBP1, HMOX1, MIR548A1, LYAR, DDIT4, MIR516B2, HNRNPA1L2, MIR1224, AMZ2P1, ASNS, CLIP3, MTRNR2L10, PRB4, MT1F, MIR320D1, VLDLR, ICMT, CCNYL1, GK, MIR3167, ZFP14, CSGALNACT2, SESN2, MIR4310, RFPL1S,
CAB39L, KRT83, MIR4292, MIR548T, ZNF737, LRP12, MEX3C, MIR450A2, ZNF527, ZNF91, MIR3127, LGR5, TMEM17, CRISPLD1, HOMER1, MIR518D, MIR124-3, ANKRD36BP1, XRN1, BCRP3, COX18, SH2B3, KIF3A, MIR642A, VAMP3,
RECK, SETD7, MIR628, KCTD13, ZNF749, KIF14, TXNDC16, ERGIC2, TMEM183BP, COG6, RGS13, TREML4, MIR3685, MIR548C, CLC, SYT11, TRIM43, METTL9, UQCRC2, ORM2, PGAM1, CDK19, ICAM2, KDM6B, MIR320C1,
CILK1, CPT1A, LEF1, DYRK1B, PHTF2, CA7, UBE2U, CYLD, PHTF1, AKR7L, BTBD9, KRTAP9-4, EIF4EBP2, ATF7IP2, TUB, MIR520C, LOC389705, ZNF223, FKTN, LHCGR, SERTAD4, ZNF805, DIAPH3, MORC3, TMEM181,
MIR548B, MIR892A, MIR1293, BLMH, MIR1205, CPNE3, MOCS2, SNX29, GLO1, MIR3136, ZNF844, VPS13B, ACSL1, ATRN, TRAPPC6B, ZNF273, MIR4328, LRRC34, SRP9, GCSH, LOC729080, TRIB1, ANKRD13C, MBTD1, CHIC1,
FAF2, ZNF226, STC1, CD2AP, CDK6, CREBBP, MTRNR2L4, IBTK, KRT6B, MCM6, VIP, CHML, FGL2, MIR380, GPT2, EDNRB, RRAGD, TRIB3, MIR3663, SPDYE3, ECE1, CCDC34, OSTC, VASH2, FEN1,
REEP3, MIR548A2, VGF, EMBP1, MIR30E, DHFR, ZNF416, LMBR1, PAK2, CERK, LIN28B, LIFR, MIR548Y, OSTM1, RANBP2, CHM, TBX20, BCAS3, MIR1296, RNF6, MIR376B, CEP43, PRAMEF11, LYPLA1, SPOPL,
BCCIP, JUN, FBXL20, SUZ12, KBTBD7, NUS1, C10orf88, MYT1, PSG7, EVPLL, LRRC7, SLK, KIF5A, NXF5, MIR194-1, CES5A, NUP43, MNS1, STRADB, ZNF610, ZNF611, OCRL, CENPQ, PNRC2, PANK3,
ARK2C, RB1CC1, GPR108, HEATR1, GREB1, ANKRD40, KCTD9, RLIG1, GH1, MIR29B2, MIR335, CDC7, MIR1-1, FNBP1L, EDNRA, ZNF841, PLXDC2, LCE3D, PGBD1, MIR4258, OTP, MIR3194, ZNF547, COX7C, STC2,
MT1H, MIR125B1, ANKRD13C-DT, MIR647, STEAP1, SENP2, ACOT2, PGAP1, TCEAL2, NMI, ZNF33A, CAND1, ZNF783, MRPL37, ZNF221, ANAPC5, PDCD4, MIR7-2, ELMOD2, SCPEP1, MATN4, CAMK2N1, UNC13A, KLF11, SFRP1,
INSM2, CYSLTR2, MIR129-1, SGPL1, RAD9A, HCG11, BRD7P3, CHST15, CES4A, MTMR3, MIR4287, MIR3621, AKAP11, CCNG1, HSDL1, IGF2R, GRK6, ZNF791, SPIN1, ZNF679, SYN1, MIR548H2, RMND5A, ATL3, MIR548Q,
AVL9, AURKA, GIT2, WWP2, PZP, ZNF461, EDDM3B, IFT20, ARGFX, AFAP1L2, SCARNA7, TSN, PTAR1, TWIST1, C5AR1, PABIR2, CROT, VRK1, PRICKLE4, MIR3145, HAT1, TEAD1, FNDC1, CNTN1, MIR4269,
ZNF98, MST1, LCE1A, PRTG, GEMIN5, KRT19P2, ERAP1, EXOC8, RUFY2, GLE1, TMBIM6, TJP2, FBXW10, ESX1, MIR3177, FCRL1, MTRNR2L2, SERHL2, DUSP18, ACSL4, CLVS1, TMEM68, GRB2, RDH12, DZIP1,
ZNF727, ZBTB4, LRRTM3, MIR514B, DENND4A, MIR4312, CCDC15, ZNF506, ZNF776, RAD50, C3P1, MIR520A, MIR568, CENPA, VTA1, MIR200B, STAG3L1, MIR1283-1, ZNF480, ZNF227, CD68, HEY1, GOLGB1, RPS15AP10, ADSS2,
OSBPL11, TECPR2, FAHD2A, CPNE4, HNRNPA3P1, PTCH1, ZNF43, MIR3609, ZNF18, TCF24, MAP1A, VCL, EOLA2, ABI1, ASAH1, MREG, PDCL3, M6PR, CLIC6, RUNDC3A, COMMD8, ZNF570, LOC728024, SCG5, MIR3928,
SLC25A15, DBF4, MIR1288, UTP18, ERC1, LOC391322, SERINC1, STARD4, CCDC18, ANO3, MED12, MIR25, MIR362, UNC5C, KIF3B, KRT26, JMJD8, KDM5A, AKAP9, DHX33, MIR4267, LPGAT1, SCG3, JPT2, BLTP1,
SOAT1, ZNF285, KRT37, MIR1238, PLXNA1, ANKRD46, TTC28, ABHD15, GNPNAT1, RPH3A, TINF2, IFT70B, RNF139, UBR4, GINS1, KDM4D, ZBTB39, RRM2B, MAPT, BRIP1, TMEM135, UBE2D3, MIR4309, CDKAL1, RNF14,
PLK1, ZNF420, LCE2D, FBXW4, C5orf24, KRT8, CLU, CREG1, ZP3, XRCC2, VPS39, CEP170P1, MIR921, OIP5, SEC61G, CCDC33, SPATA2, TYW3, RUFY3, IDS, MLF1, TXNDC11, TRIP13, ZNF155, KRTAP12-1,
CMIP, MVD, SNUPN, NUDT4, C18orf21, C6orf62, VEGFA, MIR1322, AKAP6, ZNF41, ELN, ANKRD30A, UBR5, LNPEP, ANKRD22, ANTXR2, C5orf34, MT1M, RACGAP1P1, DTL, MED27, ZNF708, TOPBP1, RADIL, CASD1,
RPSAP52, NAB1, EGFR, HMGN5, FOSL2, MIR3190, BFAR, KLHDC10, MIR3170, RPRD1B, RPL39L, AIP, RRP15, PCNA, ZFP90, ZNF429, SARS1, GAGE10, CAB39, BEGAIN, ANKRD50, MIR1231, AIMP2, MASTL, GIT1
